Gene set: Ehec Tir Regulate Primary GSE112418 1
Species: Mus musculus
Database: Enrichr library RNAseq Automatic GEO Signatures Mouse
Study: GSE112418
Set type: genes differentially expressed between conditions of a GEO RNA-seq study

Up-regulated or higher (250):
1600014C10Rik, 1700012B09Rik, Abca1, Abcg1, Abi3bp, Acer2, Acvr2a, Adcy6, Adgra2, Akirin2, Anks3, Apol9a, Aqp3, Arhgef11, Arid3b, Atg2b, Atxn1, Atxn7l1, Axl, Bcl9, Bcr, Bicra, Bltp3a, Bmf, Bmp6,
Bnc2, C5ar2, Cacfd1, Casp2, Casz1, Cbx7, Ccdc8, Ccl22, Ccl27a, Ccn4, Ccnt1, Cd300lf, Cd79a, Cd86, Cdt1, Cebpb, Cirsr, Clcn3, Cmtr2, Col6a5, Cpt1c, Cpz, Crabp2, Crispld2, Csf1,
Csf3, Ctla2b, Dna2, Dnmt1, Dot1l, Dtl, Dusp8, Dyrk1b, Eln, Enpp4, Exoc8, Fam171b, Fbxl14, Fbxl4, Fignl2, Foxd2, Frat1, Gabbr1, Gabra3, Galnt4, Gbp8, Rgs16, Gfod2, Glrp1, Gm11331,
Gm12895, Gm12896, Gm13002, Gm15429, Gm15542, GM15662, Gm17132, GM20388, Gm20431, Gm38356, Gm5884, Gm6206, Gm7008, Gm7666, Gna12, Gpr157, Gpr65, Gsg1l, Gtpbp3, Gvin2, H2-Eb1, Hdac7, Hectd2, Helz2, Hnrnpa0,
Ift140, Il19, Il2ra, Il6ra, Il6st, Ino80b, Irf4, Isg20l2, Itga10, Kbtbd3, Kctd11, Kctd15, Kdm4b, Klf4, L3mbtl3, Lars2, Lmtk2, Lrrc49, Lsm7, Mafb, Map3k3, Mapkbp1, Matcap1, Midn, Mief2,
Mllt6, Mlph, Mlxip, Mmp2, mt-Nd6, Mthfr, Nbr1, Nipal1, Nlrc5, Myc, Nos2, Nr2f2, Nt5c1a, Osbpl2, Oxsm, Pam16, Paqr8, Parn, Pcbp4, Pcdhga1, Pcx, Pdk1, Per1, Pgam1-ps2, Pgap4,
Phlpp2, Pias3, Pik3r1, Pim2, Pisd-ps2, Plagl1, Plagl2, Plcd3, Plekhh1, Plppr3, Pnpla1, Polr2a, Polr3h, Prdm11, Primpol, Prmt2ip, Prpf40b, Prrg3, Prrg4, Psmc3ip, Ptger4, Ptk6, Ptprd, Pxk, Rab11fip3,
Rab15, Rab19, Ranbp10, Rel, Rev3l, Rfx3, Rgs11, Rhox4b, Rigi, Ripor1, Ripor3, Rnf167, RP23-325D10.3, RP23-402O17.1, Rtf1, Rubcn, Sema4b, Sema6c, Setd1b, Sgsm3, Shld2, Siah1a, Sin3a, Slc25a22, Slc25a23,
Slc30a1, Slc35e2, Slc4a4, Slc7a8, Smarcd3, Smo, Snrk, Sntb1, Snx30, Ss18l1, Ssbp2, Ssx2ip, Svil, Tagap1, TAZ, Tbc1d2, Tbp, Tmem229b, Tmem47, Tmlhe, Tnfrsf11b, Tnrc6c, Trib1, Trim30c, Trim30d,
Trim59, Tubgcp6, Ube2t, Ubn1, Ulk3, Unc13b, Urb1, Usp37, Usp49, Vmac, Vps37b, Wasf1, Wnk2, Wwc2, Ybey, Zbed6, Zc3h10, Zfp119b, Zfp251, Zfp46, Zfp607b, Zfp955a, Zfp983, Zfyve1, Zranb1

Down-regulated or lower (250):
H2bc23, Cela1, Alyreffm1, Bloc1s5, Arb2a, Sumf2, GM20390, Gpatch4, Ppp1r9a, Zbtb48, Prdx3, Kctd18, Nubp2, Nrm, Bdh1, Smim20, Pecr, Gm4332, Zfp954, Maip1, Rsph3b, Fam53a, Chrnb2, Hes6, Pnkd,
Swi5, Tsen2, Pyurf, Ruvbl1, Dnajc25, Tmem238, Zfp493, Haghl, Fam3a, Hebp1, Vars2, Slc32a1, GM42742, 2210016L21Rik, Melk, Nsun4, Rpl17-ps10, Gdpd2, Spc25, Cpap, Ddi2, Ropn1l, Gm527, Mgst3, Lcmt1,
Maoa, Rbak, Fbxl17, Hmgn2-ps, Cep76, Ppcs, Usp11, Tfpi2, Mctp1, Dph5, Clec7a, Tmem98, Gm6741, mt-Nd3, Ankrd13d, Dkk2, Mss51, Pxmp2, Ofd1, Brca2, Gm17655, Tpmt, Rpl19-ps11, Rmnd1, Gm21451,
Mkks, Coq4, Gimap8, Prkdc, Mpg, Sox9, Slirp, Atp8b1, Asb3, Sco1, Mlh3, Gcat, Ssna1, Hadh, E130208F15Rik, Ptpa, Ift20, Suv39h1, Dcp1b, Rpp25, Fbl-ps2, Gata5, Prim1, H4c17, Gapdhs,
H2ac6, Pdgfb, Pmvk, Gm8113, Itga2, Tctn1, Cdkn2a, Pam16l, Cep131, Ogfod2, Cep250, Tarbp2, Naip5, Xrcc6, Poldip2, Gm10146, Ttll7, Gm4724, Aaas, H2ac18, Naprt, H4c18, Dynlt1b, HIST1H2AP, Pigp,
Mrps28, Glt1d1, Ror1, Ido2, Atp6-ps, Acaa2, Gpc4, Atp1b1, Eif2b4, Tceanc2, Rpusd1, RP23-145I16.3, Ccdc28b, Ppp1r10, Ccdc61, Ctu2, Lsm1, Mtfp1, Dpt, Tsen54, Uqcc3, Cntf, Ccs, Edil3, Mindy3,
Mrpl53, Mrps21, Mtmr9, Capn6, Grik3, Ilf2, H2ac8, Ahsa2, Pdzrn3, Tmtc4, Mtpap, Rras2, Atp2b3, Serf1, Ciao1, Tsfm, Ndufaf5, Znrd2, Mrto4, Med30, Zfp748, Slc16a2, Nkain4, Ngly1, Bphl,
Nox1, Pole3, Mras, Neurl2, Arhgap15, Gm42715, Bacc1, Ctbs, Pctp, FUT10, Recql, S100a6, Apol7b, Odad4, Nxph4, Atp6v1g2, Miga2, Erhrt-ps, Rnf128, Cdk1, Pdrg1, Msto1, Clca3a2, Zbtb20, Dennd2d,
Vamp7, Zer1, B3galt6, Prr15, Phf5a, Mcee, St7, Ech1, Grap, Gle1, Samd14, Eci1, H4c9, Tpk1, Plk4, Nhej1, Def8, Gm14326, Hal, Pym1, Ndufs1, Trmt5, Ttl, Rilp, Arpp19,
Cped1, Mrpl36, Mdfi, Pus10, Cdk5rap3, Acp1, Msmo1, Itpa, Gpatch11, Marchf1, Cip2a, Pccb, Tmem71, Ctps2, Zscan12, Stk26, Cenpn, Zfp825, Plscr4, Matk, Kif20a, Tcim, Pcca, Syne1, Fam174c
